Indiplon
Homo sapiens, Enrichr library LINCS L1000 Chem Pert Consensus Sigs

Set type: genes differentially expressed after treatment with a drug or compound
Resource: https://maayanlab.cloud/sigcom-lincs/#/Download

Up-regulated or higher (247):
AASDHPPT, ACTN1, ACTN4, ADIRF, AGL, AGR2, AHSP, AKAP11, AKAP9, APOBEC3B, ARNT2, ARPC1A, ARRB2, ASPN, ATMIN, ATP13A3, BAIAP2, BAZ1A, BRD4, C2CD5, CAST, CBX6, CCNB2, CCNF, CD40,
CDC42, CDK13, CEMIP, CENPB, CHIT1, CHMP6, CITED2, CLPX, CLTC, CNN3, COL6A2, COMP, COPS4, COX7B, CREB1, CUL7, CXCL12, CXCL13, CXCL2, CXCL9, CYTL1, DDX3X, DEAF1, DENND1B, DLC1,
DLD, DLGAP5, DLST, DPM3, DSE, DSTN, DUSP2, E2F2, EAPP, ELK3, ENPP2, EP300, EPHA4, ERF, ERH, EXT1, FAAP100, FAM13A, FAM3C, FAM8A1, FASN, FOSB, FSD1, FST, FUCA1,
FZD2, G6PD, GADD45A, GALNT14, GALNT3, GNA11, GNAS, GPD1L, GPNMB, GPRC5A, GTSE1, GZMK, HIC2, HIRA, HLA-DQA1, HMBS, HNRNPM, HSPA6, HSPA8, ID1, ID3, IL2RG, INHBA, INHBB, ITGA3,
ITGB1BP1, JAG1, JCHAIN, JMJD6, JUNB, KCNS3, KDM6A, KIAA0232, KIF20A, KPNA2, KRT17, KRT18, KRT7, LDHA, LIMD2, LIPE, LRBA, LRRC15, LSP1, LXN, MAN1A2, MAPK6, MAVS, MED13L, MEST,
METAP1, MEX3D, MGAM, MICAL2, MICALL1, MLPH, MMP11, MMP2, MMP9, MN1, MPRIP, MXRA7, NBL1, NDC80, NDRG3, NEDD9, NETO2, NOTCH1, NR4A1, NR4A2, NRBP1, NRGN, NRP1, NUSAP1, NVL,
OAT, ODC1, OLFML2B, PCNA, PDAP1, PDCD10, PDGFC, PDLIM7, PER1, PER3, PFDN4, PHB2, PHTF2, PICALM, PIEZO1, PKD2, PKM, PLAUR, PLEKHM1, PLXNA1, PLXNB2, POMZP3, POSTN, PPIP5K2, PPOX,
PPP2R5E, PRKCH, PRKCI, PRODH, PRR14, PTP4A1, RAB38, RACGAP1, RAD23B, RANBP1, RANBP9, RELB, RIN2, RNF144A, RNF5, RPP38, RRS1, RUNX3, RXRA, SCGB1A1, SEC14L1, SEC23A, SEMA3C, SERPINH1, SET,
SGK1, SIK1, SIRT3, SIX1, SLC16A5, SLC37A4, SLC6A8, SMAD1, SMC1A, SPHK1, SPP1, SPRR3, SPTSSA, SRCAP, SREBF1, SUSD6, TACSTD2, TARP, TBC1D16, TBC1D9, TBL1XR1, TENT4A, TFAP2A, TFPI2, TFRC,
TGFB1, THBD, THBS4, TIMM13, TIMM9, TIMP3, TMC5, TMEM14B, TMEM158, TNC, TRAF4, TRIB2, TSC22D1, TSPAN4, TTC3, UBE2C, UBE2M, VTCN1, ZNF185, ZNF331, ZNF395, ZNF532

Down-regulated or lower (249):
MT1M, SPINK1, PTPRN2, DIXDC1, PRRG1, AK4, FHL1, TCTN2, HIPK3, S100B, VAV3, SCGB1D2, SYBU, OXTR, ADA, ELANE, NECTIN3, EEF1D, MT1X, HTATIP2, PPP2R2B, RARRES1, NBN, HSD11B1, GSTM3,
ARHGEF40, TTC39A, AZGP1, PIPOX, MYBL1, KHDRBS3, GASK1B, PSIP1, DMD, AQP9, DNM1L, IGF2BP3, SLC4A4, MX2, SPATS2L, CALB2, SLAMF1, RAG1, IL33, MORC4, ICAM2, WFDC1, GSTT1, CERS6, TRIM36,
MT1E, VLDLR, RPS4Y1, F2RL1, MTERF3, CAND2, FADS3, RBP1, GPM6B, ITPRID2, TNFAIP6, GPR37, PTPRZ1, CYB561, CFI, ITM2C, CPQ, NAP1L2, CAMLG, TPD52, PTDSS1, TDRD7, NLGN4X, MAL, CCL8,
TGFBR3, ORM1, DIO1, TLR4, PKP2, CFH, SCRG1, C7, LRIG1, ACKR3, PPIF, APOD, BAALC, ANKRD46, SORD, PFKP, CD1E, P4HTM, UCHL1, UGT2B28, AOC1, OPHN1, ANXA10, IL15, CALML5,
NRCAM, TCEAL2, CASP10, MATN2, HBB, PNMA2, GAL, PDZK1, ABLIM1, ERAP2, ACAA1, BMP6, TMEM47, PLAAT3, DOK5, PEG3, GLDC, MT1H, GSTK1, RET, IL17RB, GNAI1, CLEC11A, DNAJB6, MYLK,
SNX7, PLEKHB1, TMEM176B, MPPED2, CRABP1, CDH2, CEACAM5, ATP1A2, APOA2, GATA6, SYNM, HSD17B6, PLOD2, ITGA5, PID1, MT1F, STUB1, RAB29, FAM107A, PFKL, EGR1, DRAM1, KDM5D, RRAGD, NEBL,
BMP2, PUF60, TXNIP, S100P, SPARCL1, IFI6, CXCL5, VNN1, MT1HL1, ABAT, TNFAIP2, CD99, IMPA2, PFN2, SLC2A10, APBB2, TUBB2B, KRT1, TCF7, BCAS1, FABP7, ASCL1, TFF3, AOX1, IFIT2,
BEX1, NDRG1, LYVE1, SRPX2, VSNL1, SERPINA5, PROM1, TMEM35A, OLFML3, PCYOX1, TF, SLC7A11, CYBA, GPRC5B, ENPP4, LY6D, GOLT1B, RAB23, REEP1, ABHD6, TIMP4, BTG1, LYN, HSF1, ADAP1,
ZEB2, SOX10, ANK2, CHL1, AGT, ATF3, PLSCR4, HMG20B, CALCA, CCL20, ALDH1A1, SCD5, HSPA12A, ME1, IFI44L, HNMT, GPC3, IARS2, CXCL14, DAD1, RIPK2, SNCA, STON1, PTN, MSLN,
NES, RARRES2, CCDC86, WASHC4, TANK, SCUBE2, RBM34, EIF1AY, TMEM176A, FBLN5, PSAT1, OXA1L, TMEM100, DDX3Y, SCG2, LHPP, BHLHE41, PLLP, PTX3, MTUS1, HMGCS2, IFI27, SLC39A14, STC2
